# esculetin

Organism: Homo sapiens
Source: DSigDB
Evidence: expression signature from Connectivity Map microarrays

Down in HL60 cells (4):
- ABO (ABO, alpha 1-3-N-acetylgalactosaminyltransferase and alpha 1-3-galactosyltransferase)
- POLH (DNA polymerase eta)
- SIX3 (SIX homeobox 3)
- TFAP2A (transcription factor AP-2 alpha)

Down in MCF7 cells (1):
APP

Up in MCF7 cells (1):
HIRA
